Metoclopramide
Homo sapiens, Enrichr library LINCS L1000 Chem Pert Consensus Sigs

Set type: genes differentially expressed after treatment with a drug or compound
Resource: https://maayanlab.cloud/sigcom-lincs/#/Download

Up-regulated or higher (245):
MGAT2 LZTS3 GASK1B ABAT ZEB2 RHOB RCN1 TRPV2 SMTN AURKB CCL4 TK1 LCN2 KRT19 STIMATE SST HLA-DRA POLR2I ID4 PRKD1 RIPOR2 KCNMB1 PGAM1 MAMLD1 NBL1
SLC25A11 DDX3Y PGK1 ENC1 TARP CHRDL1 SINHCAF PTGER2 CDC42EP3 CD74 RRM2 EREG EDN1 TSPYL4 CRABP2 EFNB2 NDUFA3 TMEM158 HLA-DPA1 TSPYL5 HLA-DRB1 THAP11 EIF5 SOAT1 CDH6
CAVIN3 PKM TACSTD2 MYLK PAGE4 BEX4 PPFIBP1 NUSAP1 MBOAT7 SLC38A10 RPS4Y1 TLR4 USP9Y KLK2 CYB561 DACH1 KDM5D KIF20A KLK3 ZSCAN18 SORBS2 ACTN1 SERPINB2 MSRB2 THBS1
OSBPL10 CHP1 ANKRD27 BPIFA1 ROCK2 TIMP3 WASHC4 JPT1 HES1 F12 IFITM3 BCHE UBL3 SLC43A3 SYT11 MAPK1IP1L NCAM1 S100A2 TGM2 MMP8 ADGRA3 TM7SF2 LTF PKIG MAPKAPK2
STK26 CCNB2 CHD9 PRKACB PHACTR1 TBL1X NKG7 ITGA4 KRAS DUSP2 PEG10 COL11A1 UQCRFS1 RNF167 SLC4A4 HLA-DQA1 DIPK1A GALNT1 P4HA1 NRP1 MEF2C WFDC2 PFKL NPY HSD17B6
DHRS2 ACTR2 C7 LYPD1 CDC20 PRUNE2 CHD7 SPON1 SON TYMS PRKCB SMC6 FLNA HOXB2 CRISP3 TOR1AIP1 SLC44A4 DNM1L TPI1 STK38L CCND2 MEIS1 SORBS1 ASL ZWINT
CKB PXDC1 NPR3 PRMT1 STUB1 EIF1AY PTBP3 COG7 AUTS2 VCAM1 CEACAM8 EHD4 ALDH1A3 PLN NUP85 SRPX GNAS BCS1L MRPS16 SLC37A4 ACTG2 IFITM2 PCP4 TNNT1 MPRIP
CYCS PFKM MLPH ITGAM DCUN1D4 RRAGD TUBA1A ZFP36L1 TRIB2 PPP1R3C SMURF2 CREB1 BAZ2B FCN1 IGFBP2 ELANE PDLIM7 PLBD1 LAPTM4B PCLAF CTPS1 GLS VASP PSMB8 MOXD1
CLDN3 INHBA ALDH7A1 PRKCH FAM171A1 ARMCX1 CAPG C2CD2 TNFAIP3 MB GCA ZDHHC13 COL9A2 SLC14A1 COQ2 TPM2 CST7 SORT1 CNN1 STK10 TSPOAP1 GABBR1 SUPV3L1 ACP5 MSMB
ALDH3A2 TCL1A TSPAN12 ATP2B4 PNMA2 NR2F1 SUCO KLF9 NDN PTGIS EMX2 DES GALNT14 AKAP12 SVIL AZGP1 CDC42EP4 MEIS2 TNFSF4 MAGEH1

Down-regulated or lower (247):
MMP10, TTC39A, WDR45, ANGPTL2, ASPH, TUBB2A, STMN2, STK17A, CD55, XK, ABHD4, CXCL10, LAMC2, SERPINA5, MAP4K4, BIRC2, CLDN8, TOB1, FGFR2, NVL, HSPA4L, AKR1C2, BMP6, GAP43, IGF2BP3,
ECPAS, KRT17, AKR1C3, TPBG, CAV1, CASP3, THBD, TFF1, ISCU, SERPINB9, FXR1, EGLN3, MT1X, SERPINA1, MMP3, SERPINA3, GAL, PCSK5, DNAJC12, GCLM, ST3GAL1, SERPINB5, PIP5K1B, NLGN4X, VLDLR,
EPCAM, CNIH4, LPAR1, PWP1, ADCY1, XPO7, CUTC, SLC31A2, RWDD1, LEFTY1, PKP2, RETREG1, MGLL, KRT6B, SLCO3A1, SEC62, TWIST1, USP15, UBXN7, ARL4A, ADM, ACKR3, CDKN1C, BCAS1, SYT1,
CDIPT, ZFP36L2, DSG3, ECI2, MTUS1, FKBP4, GRB7, TFRC, APLP2, DST, GSTM3, CA4, CIAO3, GJA1, RAPGEF5, UCP2, MFAP3L, THY1, STOM, MRPS30, GPX2, PVALB, CHAC1, ADRM1, FZD6,
C3, TNFAIP6, F2RL1, GABRE, EVA1B, UBA1, NELL2, ABHD3, SLC2A1, GLUL, HOMER1, DDX21, COL4A2, PLLP, TAX1BP1, TBCE, MAP7, MAFG, NR3C1, PPBP, ISG20, ACAT1, NPTX2, REG1A, ENPP1,
ZNF281, RBM34, HSD17B2, ESRP1, EEF1A2, RET, SPARCL1, AKR1C1, PCDH9, PRRG1, SLC30A1, ANXA1, FAM169A, HEY1, GNAI1, UGT8, PLK1, PTHLH, HOXC6, FERMT1, TGFBI, FGFR1, RGCC, MET, MAB21L2,
SCGB1D2, RGS5, SHC1, ADAMDEC1, SSBP2, GPC3, FA2H, AKR1B10, TFF3, TUBB2B, WDTC1, SLC6A14, UCHL1, TMBIM6, CXCL14, CYP26B1, AVPI1, MAFB, STK39, COQ8A, GBP2, CFH, EDN3, KYNU, FGF9,
PTPRZ1, ABLIM1, UST, NRN1, CXCL9, ID1, EPB41L4B, AGR2, SLC7A11, SV2B, TP63, SPRR1B, ATF3, XPA, ORC1, ITM2A, HAPLN1, GLA, SHTN1, XPOT, SLC26A3, SLC7A5, ZIC1, SLC39A14, FASTKD5,
RND3, KRT6A, NTRK2, TCIM, ARNT2, PSAT1, SPINK1, ASS1, SEC14L1, CCDC86, CLIC2, TIMM22, STC1, ANOS1, LAMA3, SERINC5, NEFM, TRPS1, SLCO4A1, STC2, CA2, GRB14, OFD1, TKT, SLC3A2,
SELENOP, OLFM1, VSNL1, COL15A1, TESK1, STAP2, ADAT1, MMP1, OXTR, KDM7A, PI3, SYBU, SMOX, CARD10, SCGB2A2, PDPN, SF3A2, NTS, PLAAT3, DAXX, CEACAM5, EMC3
